Organism: Mus musculus
Source: Enrichr library RummaGEO DrugPerturbations 2025
Set type: genes differentially expressed after treatment with a drug or compound
Resource: https://rummageo.com/

Up-regulated or higher (145):
- Abhd14a (abhydrolase domain containing 14A)
- Acss3 (acyl-CoA synthetase short-chain family member 3)
- Acy3 (aminoacylase 3)
- Adgrv1 (adhesion G protein-coupled receptor V1)
- Agps (alkylglycerone phosphate synthase)
- Alas2 (aminolevulinic acid synthase 2, erythroid)
- Alg6 (ALG6 alpha-1,3-glucosyltransferase)
- Ankrd46 (ankyrin repeat domain 46)
- Apbb2 (amyloid beta precursor protein binding family B member 2)
- Aqp8 (aquaporin 8)
- Aqp9 (aquaporin 9)
- Arf5 (ARF GTPase 5)
- Arpc1a (actin related protein 2/3 complex, subunit 1A)
- Asb13 (ankyrin repeat and SOCS box-containing 13)
- Bco2 (beta-carotene oxygenase 2)
- Bdh1 (3-hydroxybutyrate dehydrogenase, type 1)
- Birc2 (baculoviral IAP repeat-containing 2)
- Bloc1s5 (biogenesis of lysosomal organelles complex-1, subunit 5, muted)
- Bphl (biphenyl hydrolase like)
- C1rl (complement component 1, r subcomponent-like)
- Calcr (calcitonin receptor)
- Capn2 (calpain 2)
- Ccdc200 (coiled coil domain containing 200)
- Ccng1 (cyclin G1)
- Cdca5 (cell division cycle associated 5)
- Cela1 (chymotrypsin-like elastase family, member 1)
- Celf5 (CUGBP, Elav-like family member 5)
- Cenpl (centromere protein L)
- Cgnl1 (cingulin-like 1)
- Chn2 (chimerin 2)
- Col5a3 (collagen, type V, alpha 3)
- Ctsc (cathepsin C)
- Dcun1d4 (defective in cullin neddylation 1 domain containing 4)
- Derl2 (Der1-like domain family, member 2)
- Dglucy (D-glutamate cyclase)
- Dio1 (deiodinase, iodothyronine, type I)
- Dnaaf9 (dynein axonemal assembly factor 9)
- Dnajc4 (DnaJ heat shock protein family (Hsp40) member C4)
- Dpy19l4 (dpy-19 like 4)
- Ermp1 (endoplasmic reticulum metallopeptidase 1)
- Fam107b (family with sequence similarity 107, member B)
- Fam114a1 (family with sequence similarity 114, member A1)
- Fam149a (family with sequence similarity 149, member A)
- Fam53c (family with sequence similarity 53, member C)
- Fkbp9 (FK506 binding protein 9)
- Gabbr2 (gamma-aminobutyric acid type B receptor subunit 2)
- Gadd45a (growth arrest and DNA-damage-inducible 45 alpha)
- Gbe1 (1,4-alpha-glucan branching enzyme 1)
- Ghrl (ghrelin)
- Glo1 (glyoxalase 1)
- Gna14 (guanine nucleotide binding protein, alpha 14)
- Gpam (glycerol-3-phosphate acyltransferase, mitochondrial)
- Gpd2 (glycerol phosphate dehydrogenase 2, mitochondrial)
- Grhpr (glyoxylate reductase/hydroxypyruvate reductase)
- Hadh (hydroxyacyl-Coenzyme A dehydrogenase)
- Hao2 (hydroxyacid oxidase 2)
- Hdac3 (histone deacetylase 3)
- Hes6 (hairy and enhancer of split 6)
- Hgfac (hepatocyte growth factor activator)
- Hpgd (hydroxyprostaglandin dehydrogenase 15 (NAD))
- Hsd17b2 (hydroxysteroid (17-beta) dehydrogenase 2)
- Hsd3b7 (hydroxy-delta-5-steroid dehydrogenase, 3 beta- and steroid delta-isomerase 7)
- Il13ra1 (interleukin 13 receptor, alpha 1)
- Inhbc (inhibin beta-C)
- Inhbe (inhibin beta-E)
- Ipp (IAP promoted placental gene)
- Klhdc7a (kelch domain containing 7A)
- M6pr (mannose-6-phosphate receptor, cation dependent)
- Gckr (glucokinase regulatory protein)
- Mdp1 (magnesium-dependent phosphatase 1)
- Mthfs (5, 10-methenyltetrahydrofolate synthetase)
- Mtpn (myotrophin)
- Mzb1 (marginal zone B and B1 cell-specific protein 1)
- Naaladl2 (N-acetylated alpha-linked acidic dipeptidase-like 2)
- Nab1 (Ngfi-A binding protein 1)
- Nit2 (nitrilase family, member 2)
- Nr1d1 (nuclear receptor subfamily 1, group D, member 1)
- Nr1d2 (nuclear receptor subfamily 1, group D, member 2)
- Nrn1 (neuritin 1)
- Nrp1 (neuropilin 1)
- Nudt12 (nudix hydrolase 12)
- Nxpe2 (neurexophilin and PC-esterase domain family, member 2)
- Ociad2 (OCIA domain containing 2)
- Oma1 (OMA1 zinc metallopeptidase)
- Or2c1 (olfactory receptor family 2 subfamily C member 1)
- Or6k2 (olfactory receptor family 6 subfamily K member 2)
- Pals2 (protein associated with LIN7 2, MAGUK family member)
- Paqr7 (progestin and adipoQ receptor family member VII)
- Phldb2 (pleckstrin homology like domain, family B, member 2)
- Pik3c2g (phosphatidylinositol-4-phosphate 3-kinase catalytic subunit type 2 gamma)
- Pklr (pyruvate kinase liver and red blood cell)
- Plekhb1 (pleckstrin homology domain containing B1)
- Pnldc1 (poly(A)-specific ribonuclease (PARN)-like domain containing 1)
- Pomt1 (protein-O-mannosyltransferase 1)
- Ppm1f (protein phosphatase 1F (PP2C domain containing))
- Prok1 (prokineticin 1)
- Prps2 (phosphoribosyl pyrophosphate synthetase 2)
- Pygl (liver glycogen phosphorylase)
- Rab5b (RAB5B, member RAS oncogene family)
- Rassf3 (Ras association (RalGDS/AF-6) domain family member 3)
- Rbbp4 (retinoblastoma binding protein 4, chromatin remodeling factor)
- Rexo5 (RNA exonuclease 5)
- Rgs10 (regulator of G-protein signalling 10)
- Rnase4 (ribonuclease, RNase A family 4)
- Robo2 (roundabout guidance receptor 2)
- Sdr9c7 (4short chain dehydrogenase/reductase family 9C, member 7)
- Serpina12 (serine (or cysteine) peptidase inhibitor, clade A (alpha-1 antiproteinase, antitrypsin), member 12)
- Serpina7 (serine (or cysteine) peptidase inhibitor, clade A (alpha-1 antiproteinase, antitrypsin), member 7)
- Slc16a2 (solute carrier family 16 (monocarboxylic acid transporters), member 2)
- Slc17a3 (solute carrier family 17 (sodium phosphate), member 3)
- Slc17a4 (solute carrier family 17 (sodium phosphate), member 4)
- Slc17a8 (solute carrier family 17 (sodium-dependent inorganic phosphate cotransporter), member 8)
- Slc22a7 (solute carrier family 22 (organic anion transporter), member 7)
- Slc27a2 (solute carrier family 27 (fatty acid transporter), member 2)
- Slc2a2 (solute carrier family 2 (facilitated glucose transporter), member 2)
- Slc39a9 (solute carrier family 39 (zinc transporter), member 9)
- Slc6a16 (solute carrier family 6, member 16)
- SLCO1B3
- Smim10l1 (small integral membrane protein 10 like 1)
- Smim40 (small integral membrane protein 40)
- Spata22 (spermatogenesis associated 22)
- Srr (serine racemase)
- St6gal1 (beta galactoside alpha 2,6 sialyltransferase 1)
- St8sia3 (ST8 alpha-N-acetyl-neuraminide alpha-2,8-sialyltransferase 3)
- Stap1 (signal transducing adaptor family member 1)
- Stmp1 (short transmembrane mitochondrial protein 1)
- Stradb (STE20-related kinase adaptor beta)
- Stx19 (syntaxin 19)
- Svip (small VCP/p97-interacting protein)
- Tiam1 (T cell lymphoma invasion and metastasis 1)
- Tmem106c (transmembrane protein 106C)
- Tmem254 (transmembrane protein 254)
- Tmtc4 (transmembrane and tetratricopeptide repeat containing 4)
- Tsc22d1 (TSC22 domain family, member 1)
- Uba7 (ubiquitin-like modifier activating enzyme 7)
- Ube2e2 (ubiquitin-conjugating enzyme E2E 2)
- Ugp2 (UDP-glucose pyrophosphorylase 2)
- Ugt3a1 (UDP glycosyltransferases 3 family, polypeptide A1)
- Umad1 (UMAP1-MVP12 associated (UMA) domain containing 1)
- Usp13 (ubiquitin specific peptidase 13 (isopeptidase T-3))
- Vnn1 (vanin 1)
- Vwa8 (von Willebrand factor A domain containing 8)
- Wfdc1 (WAP four-disulfide core domain 1)
- Wfdc2 (WAP four-disulfide core domain 2)
- ZNF605

Down-regulated or lower (127):
- Cyc1 (cytochrome c-1)
- Tektip1 (tektin bundle interacting protein 1)
- Cux2 (cut-like homeobox 2)
- Glt1d1 (glycosyltransferase 1 domain containing 1)
- Ddx39b (DEAD box helicase 39b)
- Idh2 (isocitrate dehydrogenase 2 (NADP+), mitochondrial)
- Adgrf1 (adhesion G protein-coupled receptor F1)
- Gsto1 (glutathione S-transferase omega 1)
- Zbtb21 (zinc finger and BTB domain containing 21)
- Rfwd3 (ring finger and WD repeat domain 3)
- Bud23 (BUD23, rRNA methyltransferase and ribosome maturation factor)
- Tbx1 (T-box 1)
- Litaf (LPS-induced TN factor)
- Brf1 (BRF1, RNA polymerase III transcription initiation factor 90 kDa subunit)
- Bbs4 (Bardet-Biedl syndrome 4)
- Ciapin1 (cytokine induced apoptosis inhibitor 1)
- Spring1 (SREBF pathway regulator in golgi 1)
- Plekhg3 (pleckstrin homology and RhoGEF domain containing G3)
- Hpd (4-hydroxyphenylpyruvic acid dioxygenase)
- Ethe1 (ethylmalonic encephalopathy 1)
- Abtb2 (ankyrin repeat and BTB domain containing 2)
- Tor1aip1 (torsin A interacting protein 1)
- Gpld1 (glycosylphosphatidylinositol specific phospholipase D1)
- Rnf144a (ring finger protein 144A)
- Eefsec (eukaryotic elongation factor, selenocysteine-tRNA-specific)
- Ctsf (cathepsin F)
- Dusp3 (dual specificity phosphatase 3 (vaccinia virus phosphatase VH1-related))
- Tinagl1 (tubulointerstitial nephritis antigen-like 1)
- Aass (aminoadipate-semialdehyde synthase)
- Emc8 (ER membrane protein complex subunit 8)
- Asl (argininosuccinate lyase)
- Tal2 (T cell acute lymphocytic leukemia 2)
- Sdsl (serine dehydratase-like)
- Man2c1 (mannosidase, alpha, class 2C, member 1)
- H3c13 (H3 clustered histone 13)
- Map3k7cl (Map3k7 C-terminal like)
- Pah (phenylalanine hydroxylase)
- Smox (spermine oxidase)
- Slc13a2 (solute carrier family 13 (sodium-dependent dicarboxylate transporter), member 2)
- Slc25a12 (solute carrier family 25 (mitochondrial carrier, Aralar), member 12)
- Il17rb (interleukin 17 receptor B)
- Ano8 (anoctamin 8)
- Nup93 (nucleoporin 93)
- Bex2 (brain expressed X-linked 2)
- Ctdsp2 (CTD small phosphatase 2)
- Garin5a (golgi associated RAB2 interactor 5A)
- Nop14 (NOP14 nucleolar protein)
- Adipor1 (adiponectin receptor 1)
- Apod (apolipoprotein D)
- Gfra1 (glial cell line derived neurotrophic factor family receptor alpha 1)
- Cdk20 (cyclin dependent kinase 20)
- Zbtb46 (zinc finger and BTB domain containing 46)
- Cbr1 (carbonyl reductase 1)
- Epop (elongin BC and polycomb repressive complex 2 associated protein)
- Mknk1 (MAP kinase-interacting serine/threonine kinase 1)
- Cyp39a1 (cytochrome P450, family 39, subfamily a, polypeptide 1)
- Serinc3 (serine incorporator 3)
- Diaph1 (diaphanous related formin 1)
- Mpzl1 (myelin protein zero-like 1)
- Gtf3c2 (general transcription factor IIIC, polypeptide 2, beta)
- Spryd3 (SPRY domain containing 3)
- Sorbs3 (sorbin and SH3 domain containing 3)
- Slc25a39 (solute carrier family 25, member 39)
- Stard5 (StAR related lipid transfer domain containing 5)
- Got1 (glutamic-oxaloacetic transaminase 1, soluble)
- Noc2l (NOC2 like nucleolar associated transcriptional repressor)
- Pi4ka (phosphatidylinositol 4-kinase alpha)
- Lrtm2 (leucine-rich repeats and transmembrane domains 2)
- Slc27a5 (solute carrier family 27 (fatty acid transporter), member 5)
- Slco3a1 (solute carrier organic anion transporter family, member 3a1)
- Slc1a5 (solute carrier family 1 (neutral amino acid transporter), member 5)
- Tatdn2 (TatD DNase domain containing 2)
- Hmox2 (heme oxygenase 2)
- Gtpbp3 (GTP binding protein 3)
- Cox6b2 (cytochrome c oxidase subunit 6B2)
- Ablim1 (actin-binding LIM protein 1)
- Tuba8 (tubulin, alpha 8)
- Spata19 (spermatogenesis associated 19)
- Dynll2 (dynein light chain LC8-type 2)
- Enpp2 (ectonucleotide pyrophosphatase/phosphodiesterase 2)
- Wdr49 (WD repeat domain 49)
- Psma1 (proteasome subunit alpha 1)
- Gchfr (GTP cyclohydrolase I feedback regulator)
- Ldb1 (LIM domain binding 1)
- Urad (ureidoimidazoline (2-oxo-4-hydroxy-4-carboxy-5) decarboxylase)
- Fmo2 (flavin containing monooxygenase 2)
- Ppa1 (pyrophosphatase (inorganic) 1)
- Mtnr1b (melatonin receptor 1B)
- Dst (dystonin)
- Isyna1 (myo-inositol 1-phosphate synthase A1)
- Cyp27a1 (cytochrome P450, family 27, subfamily a, polypeptide 1)
- C1qbp (complement component 1, q subcomponent binding protein)
- Ahcy (S-adenosylhomocysteine hydrolase)
- Zg16 (zymogen granule protein 16)
- Cps1 (carbamoyl-phosphate synthetase 1)
- Fam222a (family with sequence similarity 222, member A)
- Oxa1l (oxidase assembly 1-like)
- Slc66a1 (solute carrier family 66 member 1)
- Gjc3 (gap junction protein, gamma 3)
- Eif4ebp3 (eukaryotic translation initiation factor 4E binding protein 3)
- Tmem62 (transmembrane protein 62)
- Ranbp2 (RAN binding protein 2)
- Mat1a (methionine adenosyltransferase 1A)
- Ass1 (argininosuccinate synthetase 1)
- Ccdc152 (coiled-coil domain containing 152)
- Ap3b1 (adaptor-related protein complex 3, beta 1 subunit)
- Map4k4 (mitogen-activated protein kinase kinase kinase kinase 4)
- Gnmt (glycine N-methyltransferase)
- Acmsd (amino carboxymuconate semialdehyde decarboxylase)
- Fetub (fetuin beta)
- Nnmt (nicotinamide N-methyltransferase)
- Scnn1b (sodium channel, nonvoltage-gated 1 beta)
- Lamc3 (laminin gamma 3)
- Tsc1 (TSC complex subunit 1)
- Dgat1 (diacylglycerol O-acyltransferase 1)
- Tmem82 (transmembrane protein 82)
- Zic5 (zinc finger protein of the cerebellum 5)
- Gramd4 (GRAM domain containing 4)
- Samd4 (sterile alpha motif domain containing 4)
- Slc2a1 (solute carrier family 2 (facilitated glucose transporter), member 1)
- Zc3h4 (zinc finger CCCH-type containing 4)
- Por (cytochrome p450 oxidoreductase)
- Slc16a5 (solute carrier family 16 (monocarboxylic acid transporters), member 5)
- Rarg (retinoic acid receptor, gamma)
- Aprt (adenine phosphoribosyl transferase)
- Hoxd9 (homeobox D9)
- Fkbp15 (FK506 binding protein 15)

Gene list: GSE205021 3 V 1 FENOFIBRATE MOUSE
Study: GSE205021
